AA-75-JH89_10uM
Homo sapiens, Harmonizome dataset NIBR DRUG-seq U2OS MoA Box Gene Expression Profiles

Dose=10uM, BAY-598 R-isomer (Novartis, 125407509)

Link: https://pubchem.ncbi.nlm.nih.gov/compound/125407509
Set type: drug perturbation
Association: gene-drug perturbation associations by differential expression of gene following drug perturbation
Measurement: gene expression by RNA-seq

Increased expression (13):
SERP1, RPL23, COX6A1, TIMM8B, PPDPF, VAPA, ALDH7A1, TNNT1, CDC20, NT5DC2, GPX1, MRPL37, MT2A

Decreased expression (3):
P2RX4 PITPNA ELMO3
